MRPL42
Homo sapiens, CM4AI KOLF21J CRISPRi Gene Perturbation Atlas, Harmonizome

Up-regulated genes (201):
ACOT1 ACP7 ADAP1 ADGRG1 ANKZF1 AP5S1 AQP4 ARL14EPL ARMC12 ASB10 ATP2B3 B3GNT3 BRDT C17orf78 CBLN2 CCDC170 CD5 CDH24 CENPS CER1 CFAP119 CFAP126 CFAP95 CHADL CHD5
CKM CLEC20A CNGA4 COLEC10 CUTA CYLC1 CYP2A13 CYP2F1 CYP3A43 DBX2 DDT DDX21 DEF8 DEFB106B DIO3 DNAH12 DNAJB13 DOK7 DPEP2 DRC1 DRP2 DSG1 DSG3 EGFL8 ELAVL4
ERCC1 ERVV-1 ESR1 F7 FAM240C FETUB FGF2 FLI1 FOXJ1 GAB3 GABRR1 GCKR GHDC GJD2 GLUD2 GML GOLGA8M GPAT2 GPC4 GPR4 GRIK2 GTF2H5 GUCY2D H4C1 HAND2
HBEGF HDAC10 HEATR9 HHAT HNF1A HTR4 ICOSLG IGSF8 IL40 IRF4 ITGA10 ITGB2 JSRP1 KCTD11 KL KLHDC8A LAMB3 LCAT LGR5 LIPJ LOC112694756 LOC124903372 LOXL3 LRG1 LY6G6D
LY96 LZTS1 MBOAT4 MFSD6L MLIP MOS MSX1 MYBPHL MYH2 MYO3A NOXA1 NSG1 NUF2 OCM OR2A25 OR2AJ1 OR52N5 OR56B2 OSGIN1 P2RY6 P3H1 PABPC1 PAWR PCDHB11 PEBP4
PHOX2A PIH1D2 PIK3R6 PLAAT4 PLBD1 PLN PLVAP PNMA6A PNMA8C PNOC PON3 POPDC2 PPAT PRCD PRR18 PSAT1 PTGER1 PTPRC PTRH2 QNG1 RAB19 RAB40A RANBP3L RARS2 RBM26
RD3 RHCG RND1 RPL22 RPL23 RPS20 RPS3A RRAD RSPH4A S100B S100G SFTPB SHISA9 SINHCAF SLC22A14 SLC25A6 SLC26A1 SLC26A9 SLC30A2 SLC39A5 SLC46A2 SLC6A2 SMIM17 SMIM22 SMIM31
SPACA9 SPAG9 SRGN SYNE2 TAPBPL TCEA1 TEKT2 TFF3 TIE1 TIMD4 TLE7 TMEM131L TMEM176A TMEM207 TMEM40 TMEM64 TNFRSF13B TRAF3IP3 TRIM29 UBE3B VAX2 WFDC9 WNK4 ZNF454 ZNF561
ZNF99
